Gene set: Tlr4 KO mouse GSE20715 sample 1144
Species: Mus musculus
Database: Enrichr library Gene Perturbations from GEO
Study: GSE20715
Set type: genes differentially expressed after knockdown, knockout, mutation or overexpression of the named gene
Resource: http://www.ncbi.nlm.nih.gov/geo/

Up-regulated or higher (189):
Acadm, Acot7, Actg1, Ankrd33b, Ap1m2, Apoe, Appl2, Aqp1, Aqp5, Arpc1b, Atp2a3, Atp5me, BC094435, Bcam, Bhlhe40, Bpifa1, Bsg, Btg2, C3, Cav1, Cbr2, Cbx6, Ccdc186, Ccl21a, Cd74,
Cd99, Cebpa, Cfd, Chchd2, Chka, Chmp5, Cldn5, Clec3b, Cops9, Cox6c, Crip2, Cwc15, Cxcl15, Cyba, Cyp2f2, Cyp2s1, Cystm1, Dcxr, Ddx3y, Dtx3, Dynlt1a, Eef2, Egfl7, Egr1, Eif2s3y,
Eif3b, Ero1a, Fasn, Fau, Fdx1, Fos, Foxa2, Gas6, Gm10709, Gm11702, Gm13430, Gm13889, GM20253, Gm6402, Gm8225, Gnai2, Golga7, Grn, H2-Eb1, Hba-a2, Hbb-b1, Hbegf, Hc, Hes1, Higd2a,
Hp, Hspg2, Idh1, Ier2, Ier3, Ifitm1, Igfbp4, Igfbp5, Igfbp6, Ighm, Igkv6-23, Igkv8-30, Bri3, Jchain, Jund, Jup, Krt7, Lamp1, Laptm5, Ldha, Ldhb, Leng8, LOC100044627, LOC100504949, Lpcat1,
Lrg1, Lsp1, Ltbr, Malat1, Map1lc3a, Mgst1, Morf4l1-ps1, Mt1, Mt2, Myh14, Ndst1, Ndufb8, Ndufs6, Ndufv3, Neat1, Nenf, Nme7, Notch1, Pabpn1, Pde4b, Pgls, Phaf1, Pltp, Plvap, Pon1,
Ppp1r21, Prrc2a, Ptma, Ptms, Ptpn18, Ptprb, Tns1, Rab1b, Ramp2, Rbx1, Retnla, Rnf181, Rpl13, Rpl13a, Rpl17-ps10, Rpl19, Rpl23, Rpl31-ps12, Rpl31-ps17, Rpl36a, Rpl41, Rplp1, Rps10, Rps11, Rps14,
Rps15, Rps18-ps6, Rps23, Rps27rt, Rps28, Rps29, Rps3a1, Rps5, Rps8, Rpsa, S100a16, Sbf2, Scand1, Scd1, Scgb1a1, Scgb3a1, Scgb3a2, Selenow, Sftpc, Sh3bgrl3, Smco4, Snhg8, Snx17, Spint2, Spock2,
Srrm2, Stmp1, Sumo3, Tceal9, Tek, Tmsb10, Tppp3, Tpt1, Uba52, Ucp2, Vamp8, Vwf, Wdr45b, Wfdc2

Down-regulated or lower (411):
Mmp2, Atp6v0c, LOC100048552, Igfbp7, H3f3a, Cop1, Ankrd13a, Ifitm3, Tgtp1, Wdr1, Snx3, Mrfap1, Casp8, Adrb2, Asah1, Ear2, Cdh11, Pdgfa, Sftpb, Lmo7, Anxa1, Ltbp4, Aldh1a1, Serpinh1, Cyp4b1,
Dynlrb1, Septin4, Hsp90aa1, Rheb, Calm2, Cdkn2c, Lgals9, Cyp2b10, Cycs, Tjp1, Gng5, Nt5e, Wasf2, Dusp1, Actb, Krt19, Rpl12, Tprg1l, Clic4, Gapdh, Gm12508, Rpl3, Ghitm, Adam9, Rpl38,
Cox7a2, Pecam1, Col1a2, Icam1, Prelp, Tcim, Plekha1, Gucy1a1, Map2k1, Cyb5r3, Psmb7, Morf4l2, Sftpd, H2bc13, Rhoa, Rpl6, Rpl11, Ftl1, Tcf21, Cdc42, C78339, Atp1b3, Saraf, Cat, Cap1,
Nme2, Mfap4, Slc25a5, Rsu1, Srgn, Ubb-ps, Slc34a2, LOC630855, RAB1, Tmem100, BC031181, Ccl6, Calm1, Arpc2, Gm12481, Hspb1, Emp2, Postn, Sypl1, Selenof, Slco2a1, Vegfd, Itm2b, Dag1, Tuba1a,
Plpp3, Stx12, Eef1g, Fancl, Gm7334, LOC100503721, Rpl26, Plagl1, Sdhb, Msrb1, Gm6788, Fgf1, Rpl35, Copz2, Adgre5, S1pr1, Rab18, Esyt1, Xbp1, Myh9, B2m, Prkch, Scp2, Adh1, Gucy1b1,
Gabarapl1, Fn1, Ankrd1, Lyn, Acsl5, Plod3, Rack1, Epas1, Timp3, Ddx5, Ctsd, Flna, Slc25a4, Hspa1b, Cdo1, Gm10335, Gabarapl2, Emp1, Ccn2, Tgfbr2, Aplp2, Eif4a1, Gyg1, Fbln5, Itgb2,
Clec14a, Rab6a, S100a10, Myl7, Rgcc, Gm4076, Tspan7, Gabarap, Enpep, Gng11, Rbm7, Rac1, Rps16-ps2, Metap2, Ptprf, Rplp0, S100a6, Atp5pd, Ube2l3, Vegfa, Fgfr2, Rnasek, Tpp1, Rnh1, Cyb5a,
Mgp, Sema3c, Myl12a, Hspa5, Gimap4, Scd2, Fhl1, Ctla2a, Cdh1, Uqcrb, Bmp6, Ly6a, Gm12191, Atp11a, ADSS, Tsc22d3, Aopep, Clec7a, Dennd5a, Ilk, Pdia3, Ctsh, Esam, Uqcrh, P4hb,
Iigp1, Dynll1, Tmco1, Etfb, Col4a2, Rpl17-ps9, Mrpl14, Mxra8, Rpl10, Tma7, Prpf8, Rps12, Kdelr2, Mrpl30, Mbnl1, Gpr108, Scel, Hs2st1, Hsp90ab1, Rhob, Arf1, Ostc, Cd9, Hsp90b1, Arl1,
Capza2, Hsd11b1, Ssr3, Ctnnb1, Rpl8, Gnb2, Glud1, Rpl37a, Ager, Sod3, Vim, Rpl28, Rpl14-ps1, Col3a1, Cryab, Acvrl1, Tyrobp, Rps15a, Ogn, Gm5805, Tmem119, Sgk1, Ca4, Cyth3, Laptm4a,
Cd44, Baiap2l1, Myl6, Rbp4, Serping1, Rab8a, Gm16374, Vdac2, Rabac1, Npc2, Prx, Pcna, Lgals3, Ube2d3, Pmp22, Paqr7, Mpc1, Rpl37rt, Npnt, Ubl3, Sqstm1, Rps2, Nfe2l2, Plpp1, App,
Ctsb, Sftpa1, Septin2, H3f3b, Mdfic, Cst3, Tmt1a2, Fbxw8, Capzb, Krt79, Methig1, Sparc, Pcyox1, Kctd10, Tax1bp3, Eef1a1, Eif4a2, Gsn, Rpl35a, Rap1b, H3f5, Col4a3, Rps17, Serinc1, 1200016E24RIK,
Tubb5, Ly6c1, Krt80, Actc1, Itga8, Rplp2, Pcolce, Vps28, Pcolce2, Rpl10a, Atxn10, Ccn1, Abca8a, Mprip, Crip1, Csde1, S100a8, Ano1, Rpl27, B230219D22Rik, Serp1, Adamts1, Ccnd3, Fabp5, Fmo2,
Timp2, Sh3bgrl, Lgals1, S100a11, Rpl15, Napsa, Rps25, Calr, Ear12, Cd81, Cd68, Rtn4, Tspan13, Myo1c, Rpl39, Por, Psenen, Higd1c, Nedd4, Anxa3, Lyz1, Txnip, Cd36, Ppia, Erh,
Cd302, Rpl9, Bgn, Dgka, Sparcl1, Fig4, Gpx3, Fermt2, Clic1, Myzap, Eno1b, Tgm2, Cnn2, Sema3e, Prdx6, Col4a1, Ces1d, Slc39a8, Myo1b, Nr3c1, Ncoa4-ps, Prnp, Serinc3, Rps7, Csrp1,
Gde1, Ppp1ca, Dstn, Col6a1, Rps26, Icam2, Prkar1a, Smpd1, Paip2, Pabpc1, Ptgis, Rps4x, Ctsc, Cldn18, Ech1, Tmbim6, Anxa5, Msn, Lims1, Tmt1a, Nckap1, Cavin2, Tmem50b, Plac8, Srsf5,
Rpl23a, Herpud1, Snrnp27, Cbfb, Spp1, Iscu, Actn4, Ctss, Ywhaq, Gzma, Atp5f1b
